doxycycline DB00254 mouse GSE29848 sample 3208
Mus musculus, Enrichr library Drug Perturbations from GEO

Study: GSE29848
Set type: genes differentially expressed after treatment with a drug or compound
Resource: http://www.ncbi.nlm.nih.gov/geo/

Up-regulated or higher (291):
Gpi1, Cdh2, Fndc3c1, Tsc22d1, Dppa5a, Uqcrc2, Rnf145, Cst3, Cdh11, LOC100044627, Tmem256, Dusp9, Fn1, Gm5526, Tagln, Tmsb4x, Myl6, Ndufc1, Rnps1, Hmgn2-ps1, Rps6-ps2, Hnrnpa0, Dll3, Snhg8, Vbp1,
Ezh2, Pitx2, Fmnl2, Sall4, Fam162a, T, Limd2, F2r, Sh3bgrl, Aplnr, Asns, Snx17, Zbtb18, Snrnp25, Anp32a, Prom1, Dact1, Hmgb3, Fau, Prickle1, Slc38a4, Rps20, Tceal9, BC094435, Mdk,
Anp32e, Rpl4, Ap3s1, Hsp90ab1, H3f3a, Pycr2, Llgl1, Hnrnpk, Cnn3, Pkdcc, Tcl1b3, Rpl26, Rpl14-ps1, Myadm, Nnt, Rbp1, Cycs, Uqcrh, Fkbp3, Grcc10, Mixl1, Rrm2, Pcbp4, Tsen34, Rps4x,
Rpl17-ps10, Selenoh, Cripto, Eomes, Crmp1, Phc2, Gm12191, Cdc42ep4, Hmgn1, Abracl, H3f3b, Tbca, LOC100503055, Peg3, Gm9790, Cox6b1, Atp5po, Ing2, Vdac3, Pgk1, Nuak1, Pclaf, Rhpn2, Id3, Snrnp27,
Ivns1abp, Fhl1, Hnrnpul1, Cdk1, Snrpd1, Actn1, Hmgn5, Hspa5, Fdps, Igfbp4, Gnas, Rpl17-ps9, Gm13430, Ndufb11, Ppic, Phlda2, Smad4, Ube2c, Adgrl2, Lefty2, Cpe, Slc2a1, Ldha, Hnrnpll, Ube2e3,
Ccni, Lbr, Fabp5, Smad1, Impdh2, Tpm4, Snrpe, Amot, Rpl3, Vapa, Snx2, Dock11, Cnih1, Phgdh, Ran, Mettl9, Rpl15, Gm8203, Tjp1, Rpl22l1, Tuba1a, Fh1, Kif20a, Morf4l1-ps1, Ppp1cc,
Alpl, Fscn1, Prtg, Pafah1b3, Scd2, Bsg, Mettl5, Bex1, Rnf149, Kdm1a, Lrrc58, Sumo2, Rpl28, Rps3a1, Rps15a, Oaz1-ps, Macroh2a1, Kctd6, Sfxn1, Pxdn, H3f5, Rpl18, Hmgb2, Ywhae, Gmnn,
Snx24, Tmx1, Snrpd2, Naca, Acat2, Mogat2, Calm1, Etv2, Krt8, Rbms1, Cnpy2, Rcn2, Gm3150, Galk1, Rpl23a, Eef2, Rpl37rt, Rps13, Rpl31-ps17, Lhx1, 4921524J17Rik, Fabp7, Hmga2, Mki67, Rpl35,
Fstl1, Hsp90b1, Tceal8, Nudt21, Glul, Gm8225, H2az2, Gtf2e2, Rapgef2, Hax1, Rap1a, Cct2, Mrps33, Cox7a2l, Tmsb10, Rpl39-ps1, Ifitm1, Gdi2, Tead2, Hes6, Calm2, Ier3, Khdrbs1, Mcm6, Ppib,
S100a10, Sem1, Stmn1, Slc25a4, Paics, Bex3, Smarcd2, Greb1l, Bnip3l, Slc7a5, Ndufa12, Rnaset2b, Ca4, Ccnb2, Ero1a, Ppp1cb, Id1, Csde1, Tpi1, Marcksl1, GM3601, Srsf3, Magoh, Aldoa, Rpl7,
Arl3, Nanog, Atp5pd, Plp2, Rdx, Ddit4, Pxdc1, Rbbp7, Clic4, Cox4i1, Ddah2, H1f0, Hprt1, Phldb2, Hmgcs1, Cd9, Igf2, Psat1, Rpl22, Cyp26a1, Gng10, Lef1, Ndufb4c, Dpysl2, Upp1,
Rps10, Nek9, Bnip3, Dusp6, Snhg6, Tcp1, Lamtor5, Marcks, Pgam1, Cachd1, Gm7334, Mrfap1, Tes, Mex3b, Nt5dc2, Cotl1

Down-regulated or lower (309):
Ybx3 Hspd1 Pmm1 RAB1 Aimp1 Pcbp2 Klhdc3 Dppa2 Rpsa Trap1a Vps26a Mcf2 Apex1 Nodal Epcam Twf2 Snrpn Cdca5 Bcat2 Gclm Set Cox7a2 Acsl4 Hnrnpa2b1 Chchd2
Tex10 Rnf138 Slc6a15 St13 Qdpr Ccng1 Pcbp1 Zfp600 Tomm5 Ccnb1ip1 Zfp982 Mybbp1a Eif5a GM19420 Cdc34 Slc35d3 Ftl2-ps Rrn3 Stip1 Cldn6 Pgd Cstb Tmem126a Fam25a Pdpn
Wdr46 Gm5805 Rpl39l 2010204K13Rik Gsta4 Taf9-ps Ap1m2 Lypla1 Ell2 Dtymk Irf1 Atp6v0c Zfp281 Hint1 Rexo2 Glo1 Mid1ip1 Ckap2 Uba2 Hspa8 Mphosph8 Slc25a3 Gm10221 Naf1 Trim28
Atox1 Trh Stx3 Mat2a Senp3 Rps4l Srsf5 Psmc3 Cldn7 Fgf5 Gm10335 Srm Ddx39b Rps8 Sqle Rps11 D7Ertd143e Utp20 Slc38a2 Akap12 Ppia Tma7 Mthfd1 Spns1 L1td1
Rpl8 Ctbp2 Msh6 Mt1 Klf2 Atf1 Spp1 Enah Trappc2b Psmb5 Tdg Nsfl1c Gja1 Rplp1 Srrt Isyna1 Rfc5 Nhp2 Gid8 Enoph1 Slc39a7 Nr0b1 Sox2 Gstt2 Hikeshi
Atp6v1d Prmt1 Dmac1 Anp32b Tfe3 Rplp0 Erdr1x Chchd4 Slc25a5 1110038B12Rik Taldo1 Hnrnpf Cbr3 Hmga1b Pfn1 Mapkapk3 Arln Kctd3 Cct3 Hspa4 Rbpms2 Kcnk1 Actn4 Chchd10 Zfp979
Dnajc7 Mreg Gm8615 Zfp42 Rpl10a Elob Ccne1 Atp5mc1 Mkrn1 Jarid2 Rbmxl1 Erh Gnl3 Hspb1 Cfl1 Zbtb8a Otx2 Aprt Rps26 Arpc3 Snhg3 Get3 Rpl7a Polr2i Mrpl12
Jade3 Pou3f1 Lgals3 Dnmt3l Tdh Pa2g4 Uqcr11 Bend3 Ube2v1 Pim2 Utf1 Ajuba Gstp1 Phlda3 Nop10 Ptma Lamp1 Sec61g Atp6v1c1 C1qbp Eras Tsr1 Fnip2 Mtcl1 Ahsa1
Cacybp Slc7a3 Dstn Gldc Sgk1 Mcl1 Dbf4 Mrpl45 Rpl18a Cdh1 Hspe1 Esrp1 Csrnp1 Pou5f1 Nop2 Gm19579 Clk1 Mt2 Dppa4 Ifitm3 Fabp3 Psmb10 Mrps24 Rps27l Rpl36al
Dctpp1 Atp6v1f Rest Gcsh Kras Eif4a1 Akr1a1 G3bp2 Fnta Utp4 Ahcy Ifi30 Ddt Rragc Hsp90aa1 Bax Clpp Sinhcaf Ca2 Grn Socs2 Gm6788 Uqcc6 Nup37 Sirt1
Tfdp1 Slc20a1 Polr2k Depdc7 Tcfl5 Ddx39a Apoe Atp6v0d1 Scpep1 Sub1 Ftl1 Pnp Mcm3ap Gm2897 Abcc4 Ppp2r1a Hnrnpa1 Pabpn1 Pno1 Psmc4 Bst2 Ptges3 Pls3 Trp53inp1 Odc1
Akr1b1 Lgals1 Sdc4 Resf1 Dpy30 Morc1 Pnp2 Psme1 Timm23 Snhg1 Gpx4 Cbx3 Igfbp2 Bptf Zscan10 GM20253 Dcaf4 Mrps18b Nop58 Dhx16 Prl2c3 Rps16-ps2 Eif1 Tuba4a Sall2
Slc27a2 Cyb5a Pisd-ps1 Psmd1 Tuba1b Rps14 Ldhb Psme2 Bccip
